Set: Tandem Car Fates Potency GSE134937 1
Species: Homo sapiens
Database: Enrichr library RNAseq Automatic GEO Signatures Human
Study: GSE134937
Set type: genes differentially expressed between conditions of a GEO RNA-seq study

Up-regulated or higher (250):
SOX12 CUX1 CLSTN1 GABBR1 SMARCA4 TBC1D9B NCOA6 EPN1 CLASRP PKD1P5 FAM168A TMEM63C SCAF1 GOLGA2P7 CDK18 TRIM14 PIAS3 SNX22 SIGLEC10 INSR ZMIZ2 IGHA1 CCDC106 FN1 PHF21A
KCNQ4 ZBTB12 ZNF628 DOCK6 NCOR2 SH2B2 MYH10 CLUH SLC43A1 H6PD PLEKHG1 TBC1D3D CENPF MST1 HERC2 ZMYM3 MYO1D KEL ASAP3 TRIO COL4A3 SYNPO GRIN2C CTD-2192J16.17 PKD1P1
ZNF319 IRF2BP1 RHCE SMTN IQCH RP11-206L10.2 ROBO1 FOXK1 RP11-330H6.5 COL24A1 SIDT2 BLK GTF2IP1 ACAD11 RAI1 BCL11A MTA1 ZNF414 AL513122.1 IKZF3 UBR4 RP1-27O5.3 PLXNB2 RP11-468E2.4 PKD1
SYMPK MSH5-SAPCD1 CCDC88C GDPD1 FRY GAREM1 COL1A1 COL4A4 KDM5D C1QTNF4 WASF1 ATP1A3 PALLD GRINA H3C6 HIP1 TRANK1 RASA4 FNDC1 MARK4 TREML2 SPTBN4 BBX VAC14 ENTREP3
SHROOM3 DYNC1H1 NUTM2B AC226119.4 SIPA1L3 KCNN3 ZNF711 DLG4 MTMR9LP PODXL MAPK8IP3 CNTN4 RERE FOXP4 CKAP5 TANC1 LRRK1 IMPDH1 EPHB1 SCRN1 CFAP46 SLC26A4 CFAP61 DNMBP CH17-264B6.3
RP11-12J10.3 TSC22D1 PRR12 TP63 BRPF3 NPRL3 PDE6A WNT5A FCGBP ERBB2 SMN2 CAPN6 HECTD4 CREB5 CTXN1 MYO1C CEP250 CCR8 NCF1 ETV5 FCHO2 GIGYF1 MDC1 MYBBP1A SPIRE2
KANK2 WIZ CNOT12 MAST2 PACS2 PCNX3 TBC1D27P SYVN1 KIAA1958 SLC25A23 PKD1P6 PHF12 SYNPO2L NUS1P1 LAMC3 SRRM1 SCRIB PTPRS DDX54 BSN LAMC1 PPFIA3 FOXO3 NBEAL2 SMAD6
LINC01347 GFI1B DENND1A BP-21264C1.1 FCHO1 KCND1 MED12L RARA DVL1 SMG1P6 CUX2 GTF2IP13 FAM234A AMH CPT1B KMT2A ARHGAP19-SLIT1 DMPK SH3RF2 FLNB SDK1 RBAK-RBAKDN CRACD R3HDM1 PTPRO
ABL1 HNRNPA1P21 FASN SRGAP2D AC009487.6 MAST1 PNOC AMIGO3 LOXL2 TOX KLHL32 TRRAP ARHGAP11B PRAME CXCL3 PPP1R9B ITPR3 FGF11 PITPNM3 PDPR GNL3LP1 SAMD1 GOLGA4 HSD17B6 CLIP2
FBXO41 SESTD1 ZNF710 CRMP1 AFF2 DLGAP4 GOLGB1 TCF20 FAM53B MKI67 PAX5 FAM157A NUDT17 MTCL2 LA16C-306E5.2 ZNF865 SRRM2 PPARGC1B AC004813.1 FOXM1 COBLL1 MEGF8 CTD-2550O8.5 PIEZO1 CSPG4P10

Down-regulated or lower (250):
EPB41L2, PTCHD3P1, LINC00431, NPPC, PIP5K1B, LRP6, IFNG, KLF7, TCEAL1, PCSK6, RNF130, FANCG, RNF144A, RHOBTB3, ZNF280D, EIF4EBP1, ATF3, IL1A, PTP4A3, EED, SOCS2, UPP1, LDLRAD4, CCL3, ZNF345,
SERPINB6, BMAL2, IL18RAP, AMN, LAMA2, ASAH2B, DLL3, IL12RB2, HACD1, SLC4A4, TIGIT, SERPINE1, KRT86, PTGER1, SHISA3, PDE9A, FCGR3A, SELENOH, BLVRA, TRAF3IP3, CYFIP1, EMX1, ARHGEF10, P2RY14, PLAGL1,
TEX30, ZNF85, CYP1A1, SCML2, FAR2, INPP4B, HMGN3, SHF, CCDC184, CABLES1, PCBD1, SVIP, EOMES, TRBV10-1, TEAD4, CYBRD1, AHI1, AK5, CNKSR2, CD24, NPAS2, RDH10, RP11-382A20.3, ME3, CBR3,
CAMK1, CXCL16, IL13, BTBD3, NLRP3, OR8S1, RCAN1, NCF4, IL22, SELENOS, PHACTR2, CDC45, CD9, TPRG1, SLC16A11, GNLY, AKAP7, MKS1, IL17F, PAX8, SLC35F3, PNMA1, SHC4, MEIG1, NFIL3,
SLC4A10, NAMPTP1, RDX, IGFBP2, NT5DC1, ZG16B, IL21, EGLN3, CLTRN, PON2, PMP22, CHRFAM7A, GPR63, PLAAT3, SCHIP1, TCEAL8, SLAMF7, ZNF606, OPLAH, TMEM216, DRAM1, LACTB2, RP11-493L12.6, FADS2, CD200,
TRIM6, ARMCX5, ZNF772, LGALS9, HSPB1, GJB6, PTGS2, CYB5A, CRLF2, MAOA, NOX1, GCNT1, DUSP3, RHOB, RAB38, CENPQ, AL365273.1, CDK2AP1, MIMS2, FUCA2, CENPK, NECTIN2, LST1, MED30, CCDC71L,
CSF2, RAB13, CHN1, KDELR3, RP11-302M6.4, KLRD1, CDRT4, JAG1, CH17-264B6.4, SNAPC1, BMP8B, DACT1, RP11-43F13.1, FADS1, F8, CD247, PHLDA2, ARMH1, NEK7, HMGB1P17, ULBP2, NFU1, TMOD1, ERI1, PGM2L1,
ZCCHC24, TAGLN3, BIVM, SCARF1, QNG1, PSTPIP2, GPR75-ASB3, CCL4, CCND1, LGALS4, RP11-465B22.3, OR2A9P, RALB, KRT7, SHCBP1, ZNF10, PRSS23, UPK1A, MTSS1, TSPAN7, IL17A, PDCD10, LMNA, AFAP1L2, TSPYL4,
ERLEC1, ZNF416, CALD1, ZBED2, CD276, UBXN10, CPNE8, PRXL2C, USP44, FAH, RBBP9, GEM, FHL1, AL513122.2, RCN1, MT1E, TIGD7, MOB3B, FTCDNL1, VWA5A, ADRB2, IL1RN, TNFRSF4, GPHN, GZMK,
BATF3, OPN3, PIMREG, NAALADL1, TUBE1, TNC, ELL2, TBXA2R, PADI4, SCML1, PPIL3, IFIT1, FOXF2, GCSAML, NEXN, SMAD1, SMN1, ELAPOR2, GALM, AKT3, IL18R1, ZNF788P, MINDY1, IL5, FLT1
